Gene set: CPC008 A375 24H-ncgc00182362-01-10.0
Species: Homo sapiens
Database: Enrichr library LINCS L1000 Chem Pert
Set type: genes differentially expressed after treatment with a drug or compound
Resource: https://clue.io/

Up-regulated or higher (100):
KHSRP, CBLL1, PRG4, CCND2, ACTL7A, ADCK2, KCNMA1, VCL, NRIP1, SIGLEC8, ADAMTS8, IDUA, MSX1, EPS15, FN1, VCAM1, IGFALS, ZWINT, NCKAP1, TFCP2, ITFG2, ITCH, KDM4A, RENBP, APEH,
BTF3P11, INPP5B, HTR3A, ZNF365, NPR2, ULK2, KAT8, DOCK9, NPM3, PCNA, AASS, WSB1, TJAP1, SASH3, IL13RA1, TCP10L3, GAPDH, IL16, PRPF18, KIF15, COLQ, ARHGAP12, NPHP4, ARHGAP19, CSF3R,
ART3, IGLL1, MTERF4, NPM1, SPICE1, ARHGEF10, PATJ, IGKC, ITIH4, KPNB1, ITGA4, TAPBPL, PCMT1, PTK2B, ITGA2B, CEP104, IGHM, POU3F2, CRBN, ADD3, ADRA1A, PSMA7, DDX19A, RAD50, TCF20,
VIPAS39, NRG1, NR0B1, CLCNKB, PRR14, CCKAR, AKAP8, CD4, INVS, ARHGAP22, OASL, ANGPT2, EMILIN1, NTRK1, PLCE1, COCH, DPYSL4, CYP1A2, RSU1, RPAIN, PAX4, DECR2, LMO4, NR0B2, PENK

Down-regulated or lower (127):
- SKP1 (S-phase kinase associated protein 1)
- LINC01558 (long intergenic non-protein coding RNA 1558)
- ASB1 (ankyrin repeat and SOCS box containing 1)
- DPYD (dihydropyrimidine dehydrogenase)
- CCDC40 (coiled-coil domain 40 molecular ruler complex subunit)
- NPRL2 (NPR2 like, GATOR1 complex subunit)
- GP2 (glycoprotein 2)
- ABCD1 (ATP binding cassette subfamily D member 1)
- CDK1 (cyclin dependent kinase 1)
- ZNHIT2 (zinc finger HIT-type containing 2)
- ESS2 (ess-2 spliceosome associated protein)
- BTD (biotinidase)
- DEPDC5 (DEP domain containing 5, GATOR1 subcomplex subunit)
- GAR1 (GAR1 ribonucleoprotein)
- CHL1 (cell adhesion molecule L1 like)
- ADGRB3 (adhesion G protein-coupled receptor B3)
- ASIC2 (acid sensing ion channel subunit 2)
- CACNB1 (calcium voltage-gated channel auxiliary subunit beta 1)
- CASKIN2 (CASK interacting protein 2)
- CAPRIN2 (caprin family member 2)
- NALF2 (NALCN channel auxiliary factor 2)
- DAXX (death domain associated protein)
- COBLL1 (cordon-bleu WH2 repeat protein like 1)
- ITCH (itchy E3 ubiquitin protein ligase)
- PRKACA (protein kinase cAMP-activated catalytic subunit alpha)
- SHC1 (SHC adaptor protein 1)
- UBE3B (ubiquitin protein ligase E3B)
- CCDC33 (coiled-coil domain containing 33)
- INPP1 (inositol polyphosphate-1-phosphatase)
- RPIA (ribose 5-phosphate isomerase A)
- OPLAH (5-oxoprolinase, ATP-hydrolysing)
- KHDC4 (KH domain containing 4, pre-mRNA splicing factor)
- HARS1 (histidyl-tRNA synthetase 1)
- DDX3Y (DEAD-box helicase 3 Y-linked)
- IGL (immunoglobulin lambda locus)
- TXNL4B (thioredoxin like 4B)
- FAM163A (family with sequence similarity 163 member A)
- RADX (RPA1 related single stranded DNA binding protein, X-linked)
- PPIL2 (peptidylprolyl isomerase like 2)
- CAPNS1 (calpain small subunit 1)
- BTC (betacellulin)
- CDC25A (cell division cycle 25A)
- GGA1 (golgi associated, gamma adaptin ear containing, ARF binding protein 1)
- GPR176 (G protein-coupled receptor 176)
- AASDHPPT (aminoadipate-semialdehyde dehydrogenase-phosphopantetheinyl transferase)
- RRP8 (ribosomal RNA processing 8)
- AP1S2 (adaptor related protein complex 1 subunit sigma 2)
- GATA3 (GATA binding protein 3)
- ADM (adrenomedullin)
- UBE2J1 (ubiquitin conjugating enzyme E2 J1)
- DNAH17 (dynein axonemal heavy chain 17)
- ATP2B1 (ATPase plasma membrane Ca2+ transporting 1)
- CPNE6 (copine 6)
- EVA1B (eva-1 homolog B)
- DCP1A (decapping mRNA 1A)
- RRP12 (ribosomal RNA processing 12 homolog)
- GFI1B (growth factor independent 1B transcriptional repressor)
- BRF1 (BRF1 general transcription factor IIIB subunit)
- COL8A1 (collagen type VIII alpha 1 chain)
- TMEM230 (transmembrane protein 230)
- NOP14-AS1 (NOP14 antisense RNA 1)
- BLCAP (BLCAP apoptosis inducing factor)
- ASAP3 (ArfGAP with SH3 domain, ankyrin repeat and PH domain 3)
- TFDP1 (transcription factor Dp-1)
- ADSS2 (adenylosuccinate synthase 2)
- ENPP1 (ectonucleotide pyrophosphatase/phosphodiesterase 1)
- ZNF451 (zinc finger protein 451)
- DDR2 (discoidin domain receptor tyrosine kinase 2)
- HFE (homeostatic iron regulator)
- MAPKAPK5 (MAPK activated protein kinase 5)
- UFM1 (ubiquitin fold modifier 1)
- EXTL1 (exostosin like glycosyltransferase 1)
- SLC35F6 (solute carrier family 35 member F6)
- CCHCR1 (coiled-coil alpha-helical rod protein 1)
- CFLAR (CASP8 and FADD like apoptosis regulator)
- EBP (EBP cholestenol delta-isomerase)
- ABLIM1 (actin binding LIM protein 1)
- COASY (Coenzyme A synthase)
- AANAT (aralkylamine N-acetyltransferase)
- OXA1L (OXA1L mitochondrial inner membrane insertase)
- EIF3H (eukaryotic translation initiation factor 3 subunit H)
- ATP7A (ATPase copper transporting alpha)
- ARHGAP25 (Rho GTPase activating protein 25)
- B4GALT2 (beta-1,4-galactosyltransferase 2)
- KIFBP (kinesin family binding protein)
- PVRIG (PVR related immunoglobulin domain containing)
- CD7 (CD7 molecule)
- STAT5B (signal transducer and activator of transcription 5B)
- DSCR4 (Down syndrome critical region 4)
- DCPS (decapping enzyme, scavenger)
- DLK2 (delta like non-canonical Notch ligand 2)
- CISD1 (CDGSH iron sulfur domain 1)
- HMGCR (3-hydroxy-3-methylglutaryl-CoA reductase)
- LSR (lipolysis stimulated lipoprotein receptor)
- CCL18 (C-C motif chemokine ligand 18)
- CMPK1 (cytidine/uridine monophosphate kinase 1)
- CNTNAP1 (contactin associated protein 1)
- BIRC7 (baculoviral IAP repeat containing 7)
- ARHGEF40 (Rho guanine nucleotide exchange factor 40)
- ACAP1 (ArfGAP with coiled-coil, ankyrin repeat and PH domains 1)
- CHI3L1 (chitinase 3 like 1)
- AP1S1 (adaptor related protein complex 1 subunit sigma 1)
- CDC14B (cell division cycle 14B)
- SATB1 (SATB homeobox 1)
- CAPRIN1 (cell cycle associated protein 1)
- RETREG2 (reticulophagy regulator family member 2)
- CASP3 (caspase 3)
- PSME2 (proteasome activator subunit 2)
- CEP83 (centrosomal protein 83)
- STK25 (serine/threonine kinase 25)
- ADRA1A (adrenoceptor alpha 1A)
- DYNLL1 (dynein light chain LC8-type 1)
- CPNE3 (copine 3)
- ALOX5AP (arachidonate 5-lipoxygenase activating protein)
- C2CD2 (C2 calcium dependent domain containing 2)
- CALR (calreticulin)
- DUSP4 (dual specificity phosphatase 4)
- EPHB1 (EPH receptor B1)
- PIN1 (peptidylprolyl cis/trans isomerase, NIMA-interacting 1)
- COG7 (component of oligomeric golgi complex 7)
- DHRS2 (dehydrogenase/reductase 2)
- POP4 (POP4 ribonuclease P/MRP subunit)
- HLA-DRA (major histocompatibility complex, class II, DR alpha)
- TPD52L2 (TPD52 like 2)
- DGKA (diacylglycerol kinase alpha)
- ZNF586 (zinc finger protein 586)
- ECEL1 (endothelin converting enzyme like 1)
